Gene list: dihydroergotamine-6840
Species: Homo sapiens
Database: Harmonizome dataset CMAP Signatures of Differentially Expressed Genes for Small Molecules
Set type: small molecule perturbation
Association: gene-small molecule associations by differential expression of gene following small molecule perturbation
Measurement: gene expression by microarray

Increased expression (100):
ZFP36L2 IL5RA SGCD FGF2 CFAP70 IGHG1 OAS1 RELB FBN2 KANSL1L DRC3 IFT38 IFIT1 ADGRG1 SRCAP CALML5 ZKSCAN5 KCNN2 FBXL7 OR52A1 PDE1C PLCD1 OLFML2B C1QTNF1 NFKBIB
PDLIM3 TFAP4 SERGEF MYH14 ERCC2 CHRNA3 ST8SIA3 MC3R OR1D2 HNMT C11orf16 ZNF532 CA5B ZNF3 ELAVL3 SPDEF AAK1 GRM2 NHERF2 MAPK14 HSPA6 HTR4 PLK3 RPH3A WNT16
ADCK2 PPARD TSR3 BEGAIN TNFSF18 GPR15 ATOSB VIPR2 IKZF1 IGHA1 TAOK2 DDX3X RFPL3 EGFR RAI2 PILRA PPP1R37 HIVEP3 COL19A1 AMH PDE9A ZNF710 CD34 ZFP64 ZRSR2P1
KCNQ3 SERPINA7 MYL4 MAN1C1 SLC7A8 ANKRD55 FAM149A VAMP2 TUBA3C GRK2 TCP11L1 ARHGAP26 LAMA4 NALF1 ARHGEF1 TPMT ICAM1 NOD2 HFE COL11A1 FBXO40 SPAM1 SIGLEC7 ZMIZ2 RAPGEF2

Decreased expression (99):
AAR2, ACTG2, ACTR8, ADCY6, ALS2CL, ANKRD2, ANKRD40, ARPIN, AUTS2, B3GALT4, BCL11B, BTF3P11, CAPN5, CD82, CIDEC, CNKSR2, CORO7, CRIP1, CRYBB2P1, CYP2R1, DEAF1, DNAJA4, DSCAM, EGFL7, EHHADH,
EHMT1, EPB41L5, EXD3, FAM30A, FBXO22, FKBP10, FOXI1, GIT1, GNB1L, GNG4, GPRIN2, GSTA4, GTPBP2, HDAC7, HMOX1, HTR1E, IDI2-AS1, IKZF5, IL20RA, INCENP, INO80D, KIAA0319L, LAMP3, LOC100286895, MED15,
METTL16, MORC3, MPP3, MRPL52, NABP2, NCALD, NES, NKAIN1, OPA3, PADI3, PAQR6, PCBP4, PCDHB13, PDK1, PIGQ, PIM2, POLR1F, PP14571, PRF1, QPCTL, R3HCC1L, RAB8B, RASAL1, RGS2, RNASEL,
RNF121, RPL13P5, SCN1B, SCRN3, SGTA, SIGLEC15, SLC20A2, SLC7A2, SLC9A5, TGFBR1, THNSL2, TMEM212, TMEM53, TMPRSS2, TMSB15A, TRAF6, TRIM21, TRPV1, TUBG2, USB1, XAB2, ZFP30, ZNF34, ZNF747
